Organism: Homo sapiens
Source: Harmonizome dataset Carcinogenome Chemical Perturbation Carcinogenicity Signatures
Set type: small molecule perturbation
Association: gene-small molecule perturbation associations by differential expression of gene following small molecule perturbation
Measurement: gene expression by L1000 assay

Increased expression (63):
TXNRD1 WIF1 UGDH GCLM EDEM1 GLRX FHL2 ADGRE5 CDK5RAP2 GPER1 DYRK3 MLLT11 AGR2 CALU SERPINE1 NQO1 TGFBR2 SYNGAP1 SQOR LASP1 CBR3 GFPT1 ABCC2 TUBB6 LRP10
SQSTM1 SH3BP5 LPXN HAS2 HMOX1 BAG3 CLIP4 MAPK9 MCUR1 CCL2 PPARG BPNT2 ANO10 STX1A DCBLD2 SLC7A11 CTSZ ABCG2 IER3 AGO2 FOSL1 LRRC59 SLC2A6 CTSL HMGA2
SMAD3 HNRNPAB NTM CYP24A1 ST3GAL1 F7 EHBP1 HBEGF CES1 UTP11 DDX10 ENTPD7 ACLY

Decreased expression (62):
DNAJA3, C2CD5, RNF167, TSPAN4, NPDC1, CTNND1, TXNDC9, DCK, CCNB1, PAM16, DHRS7, UFM1, ADRB2, VAT1, HMOX2, RPA3, ENOPH1, TCTA, PRR15L, DDIT4, NVL, SLC12A9, CRBN, BPHL, WASHC4,
ARID4B, CIRBP, HOXA10-HOXA9, MRPL49, PEX3, DNAL4, NCAPD2, GSG1, THOC6, SHROOM2, TMPRSS2, CPSF4, CREBL2, CYB5R5, CYP39A1, TM7SF3, TRAP1, GCAT, NR1H4, TOGARAM1, HCFC1R1, SUCO, TMSB15B, POU5F1, CLEC16A,
ECI1, NCKIPSD, ZNF263, MCAT, RALGDS, ZNF140, PPL, FXYD3, PFN1, PCMTD2, GCDH, NLRP4

Set: CRCGN015_MCF10A.WT.HP_24H:M09
norethynodrel 11.14 um perturbation at 24 h in MCF10A.WT.HP (Carcinogenome)
